HDACi-9b Treated PBMCs From Friedreich Ataxia Carriers Vs Controls GSE30933
Homo sapiens, Enrichr library HDSigDB Human 2021

Study: GSE30933
Set type: gene signatures collected for Huntington's disease research
Resource: https://www.hdinhd.org/

Genes (1255):
AAMDC, ABCB10, ABCC3, ABCC5, ABCE1, ABHD12, ABHD16A, ABHD8, ABT1, ABTB1, ACADVL, ACAT2, ACCS, ACKR5, ACOT7, ACP5, ACTR6, ADA, ADAM15, ADAMTSL4, ADAP2, ADCK5, ADHFE1, ADO, ADORA3,
AGAP3, AGGF1, AIP, ALDH3B1, ALG13, ALG3, ALKBH3, ALOX5, ALS2CL, ALYREF, AMT, AMY1A, AMY1B, AMY1C, AMY2A, AMY2B, ANK3, ANKHD1, ANKHD1-EIF4EBP3, ANLN, ANO10, AP2S1, APBB3, APLP2, APOBR,
ARAP2, ARFGAP2, ARHGAP10, ARHGAP12, ARHGAP27, ARHGAP30, ARHGAP33, ARHGAP4, ARHGEF11, ARHGEF2, ARID3A, ARID5B, ARIH1, ARL6IP1, ARMCX2, ARMCX4, ARPC4, ARRB1, ASAH1, ASB1, ASCC2, ASCC3, ASF1B, ASGR2, ASPM,
ASPSCR1, ASXL2, ATAD2, ATG16L2, ATG7, ATOX1, ATP2C1, ATP5F1B, ATP6AP1, ATP6V0A1, ATP6V0A2, ATP6V0B, ATP6V0C, ATP6V0D1, ATP6V1D, AUNIP, AURKB, AVPI1, AXL, B3GNT8, BAG6, BAZ1A, BBX, BCAP31, BCCIP,
BCL11A, BEST1, BIRC6, BLOC1S5, BMF, BMI1, BMP2K, BRAT1, BRCA1, BRD4, BRI3, BRICD5, BRIX1, BSCL2, BUB1, BUB1B, BZW2, C1QBP, C1QTNF6, C5AR1, CABIN1, CACNA2D3, CALML4, CAMK1, CAMKK2,
CAPG, CAPN3, CAPZA1, CARD9, CASD1, CAT, CAV3, CBR3, CCAR2, CCDC106, CCDC120, CCDC59, CCDC71, CCDC9B, CCL25, CCNA2, CCNB2, CCND2, CCNE1, CCNE2, CCNH, CCNI, CCS, CCT4, CCT8,
CD14, CD163, CD28, CD300C, CD300LF, CD33, CD36, CD38, CD3E, CD44, CD9, CD99, CDC123, CDC20, CDC25A, CDC42EP4, CDC45, CDCA2, CDCA3, CDCA5, CDCA7, CDCA8, CDH23, CDK1, CDK12,
CDK5RAP3, CDK6, CDKN3, CDT1, CEACAM1, CEACAM5, CEACAM6, CEACAM7, CELF6, CENPA, CENPE, CENPF, CENPM, CENPN, CEP135, CEP350, CEP55, CERK, CES4A, CFAP46, CFAP47, CFL2, CFP, CGGBP1, CHAF1B,
CHD8, CHEK1, CHRNB2, CHST13, CHST7, CIDEB, CINP, CKAP2L, CLDN15, CLEC11A, CLEC3B, CLIC6, CLIP2, CLMN, CLNS1A, CMC2, CMIP, CNN2, CNN3, CNOT1, COG1, COL6A2, COLEC12, COMMD3-BMI1, COMMD8,
COMT, COQ10B, COX19, CPNE3, CPSF1, CR2, CRAT, CREG1, CRTAP, CSAD, CSF1R, CSNK1G3, CSTB, CSTF3, CTNNA1, CTNNAL1, CTPS1, CTSA, CTSD, CTSL, CTSV, CUEDC1, CUL5, CWC25, CYGB,
CYP20A1, CYP2S1, CYRIA, CYSLTR1, CYSTM1, CYTH4, DAB2, DAGLA, DAGLB, DAZAP2, DCK, DCTPP1, DCUN1D1, DCUN1D5, DCXR, DDAH2, DDIAS, DDRGK1, DDX10, DDX21, DDX47, DEDD2, DEF8, DEK, DENND1C,
DENND5B, DENR, DGCR6, DGCR6L, DHDH, DHRS9, DIAPH1, DLGAP5, DLST, DNAJB12, DNAJB2, DNAJC9, DOCK10, DOK2, DPEP2, DPEP3, DPM1, DPM3, DPP3, DPP7, DRC2, DSCC1, DTL, DTNBP1, DTX1,
DUOXA1, DUSP12, DUSP14, DUSP23, DUSP4, DYNC2I2, DYNLT2B, DYNLT5, DYRK1A, E2F1, E2F5, E2F7, E2F8, E4F1, EBNA1BP2, EDEM2, EEF1AKMT3, EEF1E1, EEPD1, EFEMP2, EFHB, EHD4, EIF2AK1, EIF3I, EIF3J,
EIF4A2, EIF4EBP2, EIF4G2, EIF5A, EIF5AL1, ELF4, ELP2, EMILIN2, EML3, EMP1, ENPP4, ENTPD1, EPC1, EPG5, EPHB2, EPM2A, EPN1, ERCC6L, ERH, ETF1, ETFA, ETFDH, ETS1, EVI5L, EXO1,
EXOSC3, EXOSC6, F5, FAAP100, FADS3, FAM156A, FAM156B, FAM171A1, FAM193B, FAM3A, FAM50A, FASTKD3, FASTKD5, FBLN7, FBXO2, FBXO5, FBXO7, FCGRT, FEN1, FES, FEZ1, FGR, FHIP2A, FHL2, FIG4,
FIP1L1, FKBP11, FLAD1, FLYWCH1, FOXM1, FRMD3, FRMD6, FRS3, FUCA1, FZD2, FZD3, FZD9, G6PC3, GAA, GAB3, GABBR1, GALK1, GALR2, GAS6, GATAD2B, GBGT1, GBP1, GBP2, GBP3, GBP5,
GEMIN2, GFI1, GFPT1, GGNBP2, GINS2, GINS3, GLMP, GLO1, GM2A, GNAS, GNE, GNPDA1, GNPNAT1, GNRH1, GORAB, GPBAR1, GPN1, GPNMB, GPR162, GPR171, GPR35, GPX1, GPX7, GRAMD1C, GRN,
GSDMA, GSTM3, GSTM4, GTF2F1, GTPBP4, GYPC, GZMB, GZMH, H2AX, H2AZ1, H4C1, H4C11, H4C12, H4C13, H4C14, H4C15, H4C16, H4C2, H4C3, H4C4, H4C5, H4C6, H4C8, H4C9, HAGH,
HASPIN, HBA1, HBA2, HBB, HBD, HCST, HDGFL3, HEXB, HGH1, HGS, HJURP, HK3, HLA-DMA, HMGCL, HMMR, HMOX1, HNRNPR, HOMER3, HOXB4, HPDL, HS3ST2, HSD17B14, HSP90AA1, HSP90AA4P, HSP90AB1,
HSP90AB3P, HSPA14, HSPA1L, HSPA8, HSPA9, HSPH1, HYAL3, IARS1, ID2, ID3, IER5L, IFFO1, IFI30, IFT38, IGFLR1, IKZF5, IL10, IL12RB2, IL17RB, IL2RA, IL2RB, IL38, IL5, IMPDH1, INO80D,
INSL3, INTS6, IPCEF1, IRF2BP2, IRF5, ITCH, ITGA5, ITGB5, ITK, ITPR1, ITSN1, JAML, JCHAIN, JMJD7-PLA2G4B, JUP, KAT2A, KCNMA1, KCTD20, KHDRBS1, KIF11, KIF14, KIF15, KIF20A, KIF23, KIF2A,
KIF2C, KIFC2, KLHDC3, KLHL22, KMT5C, KRT10, KRT72, LAIR1, LAIR2, LAMC3, LAMTOR4, LAPTM4B, LCN12, LDHA, LDLR, LEF1, LEMD3, LGALS1, LGALS2, LGALS3, LGMN, LIF, LILRA5, LMBRD1, LMBRD2,
LMNA, LOXL3, LPAR6, LPIN1, LRBA, LRCH4, LRRC28, LRSAM1, LSM5, LTA, LTB4R, LTBP2, LTC4S, LTK, LTV1, LY86, LYL1, LYPLA1, LYRM4, LYSMD2, LZTR1, M1AP, MACROH2A2, MAD2L1, MAGEE2,
MAL, MAN1B1, MAN2C1, MAP3K3, MAP3K6, MAP4, MAP4K1, MAPK1, MAPK13, MAPK6, MARCHF2, MARCHF3, MARCHF7, MARCO, MAT2B, MATR3, MBD6, MCM10, MCM2, MCM4, MCM7, MCOLN1, MED12, MED25, MED27,
MED4, MELK, MEOX1, MERTK, METRNL, METTL16, METTL27, METTL5, MFF, MFGE8, MFHAS1, MFSD6, MGAT1, MGLL, MICA, MICAL1, MICB, MKS1, MLPH, MMADHC, MOB3A, MPC2, MPP1, MRPL1, MRPL11,
MRPL13, MRPL3, MRPL32, MRPL43, MRPS10, MRPS17, MRPS33, MRTO4, MS4A14, MS4A6A, MS4A6E, MSH6, MSL3, MSR1, MTCH2, MTHFD1, MTHFD1L, MTMR1, MTRR, MTSS1, MVB12A, MYB, MYBL2, MYCBP2, MYCN,
MYH10, MYO18A, MYO1B, MYO1F, MYO7A, MYO9B, NABP2, NADSYN1, NAE1, NAGK, NAP1L1, NAPRT, NAT8, NAT8B, NBN, NCAPD3, NCAPG, NCF4, NCK2, NDC1, NDFIP2, NDUFB5, NEIL3, NEK1, NETO2,
NFIX, NFKBIA, NFKBID, NFKBIZ, NIBAN2, NIBAN3, NINJ1, NIP7, NISCH, NLRP1, NLRP3, NME1-NME2, NME2, NME2P1, NOB1, NOD2, NOL12, NOL7, NOLC1, NOP16, NOP58, NOXA1, NPEPL1, NPL, NPSR1,
NRBP2, NREP, NRP1, NRROS, NSG1, NSUN5, NSUN5P2, NT5DC1, NTN5, NUBP1, NUDT14, NUDT16, NUDT16L2P, NUFIP2, NUP155, NUP205, NUPR1, NUSAP1, OCEL1, OCIAD2, OGFRL1, OIP5, OLFM1, OLIG1, OPLAH,
OPRD1, ORC1, OSBPL1A, OSBPL7, OSGIN1, OTUD4, OXCT1, P3H1, P3H3, PACS2, PACSIN2, PAICS, PAIP2, PAQR4, PARP9, PARPBP, PARVG, PATJ, PAX8, PBK, PCED1A, PCF11, PCLAF, PCNP, PCYT2,
PDCD10, PDCD2L, PDCD4, PDCD5, PDHX, PECAM1, PFKFB4, PFN1, PGAP1, PGM1, PHF20, PHF21A, PHYKPL, PI4K2A, PI4K2B, PIDD1, PIGQ, PIGW, PILRB, PIM1, PIWIL2, PKD2L1, PKMYT1, PLA2G15, PLA2G4B,
PLBD2, PLCB2, PLCD1, PLD3, PLD6, PLEKHO1, PLEKHO2, PLK1, PLK4, PLOD1, PLXDC1, PLXNA3, PMP22, PMS2, PNKD, PNMA3, PNPLA7, POC1A, POGLUT3, POLE2, POLE3, POLQ, POLR2B, POLR2C, POLR2D,
POMT1, POP5, POU2AF1, PPA1, PPFIBP2, PPIF, PPM1M, PPP1CC, PPP1R35, PPP4R3B, PRAM1, PRC1, PRDM14, PRG4, PRICKLE1, PRIM1, PRKCD, PRLR, PSAP, PSAT1, PSG1, PSG3, PSG4, PSG6, PSG7,
PSG8, PSG9, PSIP1, PSMA2, PSMA3, PSMA4, PSMB2, PSMB3, PSMB9, PSMD11, PSMD6, PSME1, PSTPIP1, PTK2, PTK6, PTMA, PTPN23, PTPRO, PTRH1, PTTG1, PTTG1IP, PTTG2, PTTG3P, PUM3, PUS7,
PYCARD, PYCR1, PYROXD2, QKI, RAB10, RAB20, RAB24, RAB29, RAB2B, RAB31, RAB3GAP1, RAB3IL1, RAB4B, RAD54L, RAPGEF1, RAPGEF6, RASAL1, RASSF2, RASSF4, RASSF7, RASSF8, RBM15, RBM39, RBP7, RCC1,
RCL1, RCN3, RDH10, RDH5, RECQL, RELB, RENBP, RFC5, RGL2, RGS1, RGS12, RHOG, RIMS4, RIOX1, RIPK3, RMND5A, RNASE1, RNASE4, RNASE6, RNASEH1, RNF123, RNF125, RNF130, RNF141, RNF144A,
RNF145, RNF166, RNF216, RNPEP, RORA, RPAP2, RPL27A, RPL34, RPLP1, RPP21, RPP40, RPS6KA2, RPS6KA3, RPS6KB1, RPS7, RPUSD4, RRAGA, RRAS, RRM1, RRM2, RRP15, RRS1, RSBN1, RSRP1, RTN4R,
RUSF1, RUVBL1, S100A5, SAMD4A, SAPCD2, SCAF4, SCAMP2, SCARB1, SCNM1, SCNN1A, SDAD1, SDE2, SDHA, SDR16C5, SDR39U1, SDS, SDSL, SEC62, SELENOO, SEMA4A, SENP6, SEPTIN7, SERBP1, SERPINB6, SERPINE2,
SERPINF2, SFPQ, SFT2D3, SFXN1, SFXN2, SFXN3, SGO1, SGPP1, SGSH, SH2D4B, SH3TC1, SHARPIN, SHB, SHFL, SIGIRR, SIGLEC6, SIPA1, SIPA1L2, SKA1, SKA3, SLAMF1, SLBP, SLC11A1, SLC11A2, SLC12A9,
SLC15A3, SLC1A5, SLC23A2, SLC25A19, SLC25A34, SLC25A36, SLC26A11, SLC26A6, SLC27A1, SLC27A2, SLC27A3, SLC29A3, SLC2A8, SLC33A2, SLC35F2, SLC35F6, SLC36A1, SLC37A2, SLC39A14, SLC43A2, SLC47A1, SLC47A2, SLC49A3, SLC5A3, SLC67A1,
SLC7A1, SLC7A5, SLC7A7, SLC7A8, SLC8B1, SLK, SLX4, SMARCC1, SMC2, SMC3, SMC4, SMG1, SNAPC2, SNHG11, SNRK, SNRPN, SNURF, SNX24, SNX8, SOCS3, SORBS3, SPATA13, SPATA20, SPC25, SPINDOC,
SPNS1, SPON2, SPSB3, SPTAN1, SREBF1, SREBF2, SRF, SRPK1, SRSF2, SSC4D, SSH3, SSRP1, ST6GALNAC4, ST6GALNAC6, ST8SIA1, STAB1, STAG2, STARD8, STAT1, STIL, STIM2, STIP1, STMN1, STMN3, STN1,
STRADA, STRAP, STRBP, STX5, SUB1, SULT1A1, SULT1A2, SULT1A3, SULT1A4, SUPT6H, SUSD1, SUV39H2, SUZ12, SYNCRIP, SYNE2, SYNE4, SYS1, SYT3, SZRD1, TAF15, TAF5L, TAGLN, TAOK1, TAP2, TAPBP,
TARS1, TBC1D2, TBX4, TCAF2, TCAF2C, TCF25, TCIRG1, TCN2, TEDC2, TENT5C, TFAM, TFB2M, TFPT, TFRC, TGIF2, THEM6, THRAP3, TIMD4, TIMELESS, TIMM17A, TIMM17B, TIMP1, TIMP2, TIPIN, TK1,
TLR4, TLR5, TMC8, TMED2, TMEM106C, TMEM115, TMEM120A, TMEM121, TMEM138, TMEM141, TMEM143, TMEM175, TMEM200A, TMEM205, TMEM219, TMEM234, TMEM237, TMEM255B, TMEM268, TMEM51, TMEM71, TMEM80, TMEM86A, TMX2, TNFRSF10A,
TNFRSF10B, TNFRSF10C, TNFRSF10D, TNFRSF1A, TNFRSF1B, TNFRSF21, TNFSF13, TNK2, TNNI2, TNPO1, TNS1, TOMM20, TOP2A, TOP3B, TP53, TP53I13, TPCN1, TPCN2, TPD52L2, TPM2, TPR, TPRA1, TPX2, TRAM1, TREM2,
TRERF1, TRIM3, TRIM37, TRIM44, TRIM47, TRIM69, TRIOBP, TRIP13, TRIP6, TRMT1, TRNT1, TROAP, TRPM4, TRRAP, TSC22D3, TSPAN15, TSPAN32, TSPAN4, TSPAN5, TSPO, TSPYL1, TSPYL6, TST, TTC19, TTC21A,
TTC27, TTK, TTYH2, TTYH3, TUBB3, TUBG2, TUBGCP6, TUT1, TWNK, TYK2, TYMS, TYROBP, TYSND1, UBA7, UBE2C, UBE2D3, UBE2G1, UBE2J1, UBE2K, UBE2T, UBR7, UCHL5, UCP2, UGGT1, UHRF1,
UNG, UPK1B, UQCR10, UQCRH, UQCRHL, URI1, UROS, USF1, USP13, VAMP1, VAT1, VAV2, VBP1, VCAM1, VCP, VDAC2, VEZF1, VKORC1, VMA21, VPS28, WDFY1, WDR12, WDR81, WDR97, WEE1,
WNT10B, XPO1, YARS1, YPEL3, YPEL4, YWHAQ, ZBTB40, ZBTB46, ZBTB48, ZDHHC7, ZFHX3, ZGPAT, ZMIZ1, ZMYM2, ZMYND10, ZNF106, ZNF22, ZNF24, ZNF346, ZNF367, ZNF467, ZNF503, ZNF507, ZNF644, ZNF800,
ZNHIT3, ZP3, ZWINT, ZYX, ZZZ3
